MGS1036 Murine C2C12 myotube 3d diff 5aza inhibition DNA methylation v WT GSE30192
Mus musculus, Enrichr library SysMyo Muscle Gene Sets

Study: GSE30192
Set type: genes differentially expressed in disease samples or models against controls
Resource: http://sys-myo.rhcloud.com/

Down-regulated or lower (150):
- Tmem37 (transmembrane protein 37)
- Prkar2b (protein kinase, cAMP dependent regulatory, type II beta)
- Knstrn (kinetochore-localized astrin/SPAG5 binding)
- Mmd (monocyte to macrophage differentiation-associated)
- H1f0 (H1.0 linker histone)
- Prdx5 (peroxiredoxin 5)
- Ccdc80 (coiled-coil domain containing 80)
- Adam9 (ADAM metallopeptidase domain 9)
- Ifit2 (interferon-induced protein with tetratricopeptide repeats 2)
- Srpx2 (sushi-repeat-containing protein, X-linked 2)
- Tm4sf1 (transmembrane 4 superfamily member 1)
- Nefl (neurofilament, light polypeptide)
- Ube2n (ubiquitin-conjugating enzyme E2N)
- Galk1 (galactokinase 1)
- Aldh3a1 (aldehyde dehydrogenase family 3, subfamily A1)
- Csgalnact1 (chondroitin sulfate N-acetylgalactosaminyltransferase 1)
- Sqle (squalene epoxidase)
- Scd2 (stearoyl-Coenzyme A desaturase 2)
- LHFP
- Fam111a (family with sequence similarity 111, member A)
- Shmt2 (serine hydroxymethyltransferase 2 (mitochondrial))
- Igfbp2 (insulin-like growth factor binding protein 2)
- Arsj (arylsulfatase J)
- Dap (death-associated protein)
- Gzme (granzyme E)
- Elovl6 (ELOVL fatty acid elongase 6)
- Glipr2 (GLI pathogenesis-related 2)
- Ccng2 (cyclin G2)
- Alox5 (arachidonate 5-lipoxygenase)
- Mgp (matrix Gla protein)
- Tcf19 (transcription factor 19)
- Timp1 (tissue inhibitor of metalloproteinase 1)
- Ly6a (lymphocyte antigen 6 family member A)
- Stard4 (StAR related lipid transfer domain containing 4)
- Gm8186 (predicted gene 8186)
- Gmnn (geminin)
- Calm3 (calmodulin 3)
- Prc1 (protein regulator of cytokinesis 1)
- Ctsl (cathepsin L)
- Pdpn (podoplanin)
- Gm19589 (predicted gene, 19589)
- Cdca4 (cell division cycle associated 4)
- Egr1 (early growth response 1)
- Ap1s2 (adaptor-related protein complex 1, sigma 2 subunit)
- Elk3 (ETS transcription factor ELK3)
- Scd1 (stearoyl-Coenzyme A desaturase 1)
- Cdk2ap2 (cyclin dependent kinase 2 associated protein 2)
- Matn2 (matrilin 2)
- Il33 (interleukin 33)
- Serpine1 (serine (or cysteine) peptidase inhibitor, clade E, member 1)
- Jam2 (junction adhesion molecule 2)
- Pttg1 (pituitary tumor-transforming gene 1)
- Mgam (maltase-glucoamylase)
- Rps6ka4 (ribosomal protein S6 kinase A4)
- Serpinb2 (serine (or cysteine) peptidase inhibitor, clade B, member 2)
- Stmn4 (stathmin-like 4)
- Axl (AXL receptor tyrosine kinase)
- Nefm (neurofilament, medium polypeptide)
- Lrrk2 (leucine-rich repeat kinase 2)
- Slc2a1 (solute carrier family 2 (facilitated glucose transporter), member 1)
- Gstm1 (glutathione S-transferase, mu 1)
- Fads2 (fatty acid desaturase 2)
- Mcub (mitochondrial calcium uniporter dominant negative beta subunit)
- Col1a2 (collagen, type I, alpha 2)
- Nid1 (nidogen 1)
- Bub1 (BUB1, mitotic checkpoint serine/threonine kinase)
- Pbk (PDZ binding kinase)
- Aldoa (aldolase A, fructose-bisphosphate)
- Cmc2 (C-X9-C motif containing 2)
- Rnase4 (ribonuclease, RNase A family 4)
- Ugcg (UDP-glucose ceramide glucosyltransferase)
- Cdc25c (cell division cycle 25C)
- Rem1 (rad and gem related GTP binding protein 1)
- Alox5ap (arachidonate 5-lipoxygenase activating protein)
- Cyp51 (cytochrome P450, family 51)
- Cda (cytidine deaminase)
- Cdkn2d (cyclin dependent kinase inhibitor 2D)
- Tnc (tenascin C)
- Gsta4 (glutathione S-transferase, alpha 4)
- Slco4a1 (solute carrier organic anion transporter family, member 4a1)
- Tspo (translocator protein)
- Rhpn2 (rhophilin, Rho GTPase binding protein 2)
- Slc30a4 (solute carrier family 30 (zinc transporter), member 4)
- H2az1 (H2A.Z variant histone 1)
- Mcpt8 (mast cell protease 8)
- Mrps6 (mitochondrial ribosomal protein S6)
- Cdc42ep1 (CDC42 effector protein 1)
- H2ax (H2A.X variant histone)
- Smyd4 (SET and MYND domain containing 4)
- Tslp (thymic stromal lymphopoietin)
- Dbi (diazepam binding inhibitor)
- Galnt1 (polypeptide N-acetylgalactosaminyltransferase 1)
- Sema3e (sema domain, immunoglobulin domain (Ig), short basic domain, secreted, (semaphorin) 3E)
- Idh2 (isocitrate dehydrogenase 2 (NADP+), mitochondrial)
- Ptgs1 (prostaglandin-endoperoxide synthase 1)
- Has1 (hyaluronan synthase 1)
- Tk1 (thymidine kinase 1)
- Ccnb2 (cyclin B2)
- Kcnk2 (potassium channel, subfamily K, member 2)
- Snn (stannin)
- Col8a1 (collagen, type VIII, alpha 1)
- Gper1 (G protein-coupled estrogen receptor 1)
- Rpl15 (ribosomal protein L15)
- Acat2 (acetyl-Coenzyme A acetyltransferase 2)
- Mthfd1l (methylenetetrahydrofolate dehydrogenase (NADP+ dependent) 1-like)
- Pcolce2 (procollagen C-endopeptidase enhancer 2)
- Hsd3b7 (hydroxy-delta-5-steroid dehydrogenase, 3 beta- and steroid delta-isomerase 7)
- Sprr1a (small proline-rich protein 1A)
- Srsf6 (serine and arginine-rich splicing factor 6)
- Dkk2 (dickkopf WNT signaling pathway inhibitor 2)
- Gas2 (growth arrest specific 2)
- Idh1 (isocitrate dehydrogenase 1 (NADP+), soluble)
- Ptgr3 (prostaglandin reductase 3)
- Mtcl2 (microtubule crosslinking factor 2)
- Pfkl (phosphofructokinase, liver, B-type)
- Cenpa (centromere protein A)
- Gsn (gelsolin)
- Cyb5a (cytochrome b5 type A (microsomal))
- Cd109 (CD109 antigen)
- G6pdx (glucose-6-phosphate dehydrogenase X-linked)
- Bgn (biglycan)
- Krt19 (keratin 19)
- Dipk1a (divergent protein kinase domain 1A)
- Stmn2 (stathmin-like 2)
- Tecr (trans-2,3-enoyl-CoA reductase)
- Dab2 (disabled 2, mitogen-responsive phosphoprotein)
- Col3a1 (collagen, type III, alpha 1)
- Ccnb1 (cyclin B1)
- Sec16b (SEC16 homolog B, endoplasmic reticulum export factor)
- Pimreg (PICALM interacting mitotic regulator)
- Rnaseh2c (ribonuclease H2, subunit C)
- 1700012B09Rik (RIKEN cDNA 1700012B09 gene)
- Mgst3 (microsomal glutathione S-transferase 3)
- Col5a2 (collagen, type V, alpha 2)
- Fam20c (FAM20C, golgi associated secretory pathway kinase)
- Asf1b (anti-silencing function 1B histone chaperone)
- Mid1ip1 (Mid1 interacting protein 1 (gastrulation specific G12-like (zebrafish)))
- Rpl5 (ribosomal protein L5)
- Sptssa (serine palmitoyltransferase, small subunit A)
- Cd9 (CD9 antigen)
- Tshz1 (teashirt zinc finger family member 1)
- Rnf145 (ring finger protein 145)
- Blnk (B cell linker)
- Ampd3 (adenosine monophosphate deaminase 3)
- Birc5 (baculoviral IAP repeat-containing 5)
- Gap43 (growth associated protein 43)
- Vma21 (VMA21 vacuolar H+-ATPase homolog (S. cerevisiae))
- Rsrc1 (arginine/serine-rich coiled-coil 1)
- Nsdhl (NAD(P) dependent steroid dehydrogenase-like)
- Hhip (Hedgehog-interacting protein)
